BRD-A76490030_2-[(chloroacetyl)(3,4-dimethylphenyl)amino]-N-cyclohexyl-2-pyridin-3-ylacetamide_A549_6.0_h_10.0_um
Homo sapiens, Harmonizome dataset LINCS L1000 CMAP Signatures of Differentially Expressed Genes for Small Molecules

Set type: small molecule perturbation
Association: gene-small molecule associations by differential expression of gene following small molecule perturbation
Measurement: gene expression by L1000 assay

Increased expression (87):
- SFN (stratifin)
- TRIB1 (tribbles pseudokinase 1)
- FOXD1 (forkhead box D1)
- GABPB1 (GA binding protein transcription factor subunit beta 1)
- ASS1 (argininosuccinate synthase 1)
- KLF4 (KLF transcription factor 4)
- ST18 (ST18 C2H2C-type zinc finger transcription factor)
- PPP1R15A (protein phosphatase 1 regulatory subunit 15A)
- ARID4B (AT-rich interaction domain 4B)
- ADM (adrenomedullin)
- JUN (Jun proto-oncogene, AP-1 transcription factor subunit)
- EGFL6 (EGF like domain multiple 6)
- NDRG1 (N-myc downstream regulated 1)
- PNKP (polynucleotide kinase 3'-phosphatase)
- KLHL24 (kelch like family member 24)
- ATF3 (activating transcription factor 3)
- PTGS2 (prostaglandin-endoperoxide synthase 2)
- PCSK5 (proprotein convertase subtilisin/kexin type 5)
- HTATIP2 (HIV-1 Tat interactive protein 2)
- ASAP2 (ArfGAP with SH3 domain, ankyrin repeat and PH domain 2)
- RHOB (ras homolog family member B)
- CADM1 (cell adhesion molecule 1)
- NEFH (neurofilament heavy chain)
- JUND (JunD proto-oncogene, AP-1 transcription factor subunit)
- JMJD6 (jumonji domain containing 6, arginine demethylase and lysine hydroxylase)
- PFKL (phosphofructokinase, liver type)
- KLF2 (KLF transcription factor 2)
- TREM1 (triggering receptor expressed on myeloid cells 1)
- DUSP1 (dual specificity phosphatase 1)
- P4HA2 (prolyl 4-hydroxylase subunit alpha 2)
- COL9A3 (collagen type IX alpha 3 chain)
- POLR2I (RNA polymerase II subunit I)
- NR4A1 (nuclear receptor subfamily 4 group A member 1)
- SPARCL1 (SPARC like 1)
- IGFBP2 (insulin like growth factor binding protein 2)
- SERPINE1 (serpin family E member 1)
- HSPA5 (heat shock protein family A (Hsp70) member 5)
- DDIT3 (DNA damage inducible transcript 3)
- MT1HL1 (metallothionein 1H like 1)
- MT1F (metallothionein 1F)
- PMAIP1 (phorbol-12-myristate-13-acetate-induced protein 1)
- JUNB (JunB proto-oncogene, AP-1 transcription factor subunit)
- FOSB (FosB proto-oncogene, AP-1 transcription factor subunit)
- IFRD1 (interferon related developmental regulator 1)
- MT1M (metallothionein 1M)
- 1060P11.3
- SEC14L1 (SEC14 like lipid binding 1)
- ASNS (asparagine synthetase (glutamine-hydrolyzing))
- CCNL1 (cyclin L1)
- H1-0 (H1.0 linker histone)
- COL9A2 (collagen type IX alpha 2 chain)
- CTTN (cortactin)
- HERPUD1 (homocysteine inducible ER protein with ubiquitin like domain 1)
- NEFM (neurofilament medium chain)
- HSPA1A (heat shock protein family A (Hsp70) member 1A)
- DLGAP4 (DLG associated protein 4)
- MAFF (MAF bZIP transcription factor F)
- EPAS1 (endothelial PAS domain protein 1)
- KCNJ2 (potassium inwardly rectifying channel subfamily J member 2)
- CLEC2B (C-type lectin domain family 2 member B)
- TMSB15A (thymosin beta 15A)
- VEGFA (vascular endothelial growth factor A)
- HCAR3 (hydroxycarboxylic acid receptor 3)
- GNAS (GNAS complex locus)
- AQP1 (aquaporin 1 (Colton blood group))
- KTN1 (kinectin 1)
- NEAT1 (nuclear paraspeckle assembly transcript 1)
- AMDHD2 (amidohydrolase domain containing 2)
- DNAJB1 (DnaJ heat shock protein family (Hsp40) member B1)
- MT1E (metallothionein 1E)
- EGR1 (early growth response 1)
- AKAP13 (A-kinase anchoring protein 13)
- BAG3 (BAG cochaperone 3)
- TSC22D3 (TSC22 domain family member 3)
- MT1X (metallothionein 1X)
- PHIP (PHIP subunit of CUL4-Ring ligase complex)
- KDM3A (lysine demethylase 3A)
- NEFL (neurofilament light chain)
- CD55 (CD55 molecule (Cromer blood group))
- HSPA6 (heat shock protein family A (Hsp70) member 6)
- ZFP36 (ZFP36 zinc finger CCCH-type)
- A2M (alpha-2-macroglobulin)
- PPFIA1 (PPFI scaffold protein A1)
- ARMCX3 (armadillo repeat containing X-linked 3)
- DNAJB2 (DnaJ heat shock protein family (Hsp40) member B2)
- HK2 (hexokinase 2)
- WSB1 (WD repeat and SOCS box containing 1)

Decreased expression (106):
- COX11 (cytochrome c oxidase copper chaperone COX11)
- GJA1 (gap junction protein alpha 1)
- GPX2 (glutathione peroxidase 2)
- DACH1 (dachshund family transcription factor 1)
- SGK1 (serum/glucocorticoid regulated kinase 1)
- CCNA2 (cyclin A2)
- MYO5C (myosin VC)
- UPK1B (uroplakin 1B)
- SUB1 (SUB1 regulator of transcription)
- CD200 (CD200 molecule)
- TFPI2 (tissue factor pathway inhibitor 2)
- TCF4 (transcription factor 4)
- CCND1 (cyclin D1)
- ZCCHC24 (zinc finger CCHC-type containing 24)
- PON2 (paraoxonase 2)
- ID1 (inhibitor of DNA binding 1)
- MARCKSL1 (MARCKS like 1)
- TNFAIP2 (TNF alpha induced protein 2)
- DUSP4 (dual specificity phosphatase 4)
- MSH6 (mutS homolog 6)
- AKR1C3 (aldo-keto reductase family 1 member C3)
- UBE2N (ubiquitin conjugating enzyme E2 N)
- VCAN (versican)
- ST3GAL5 (ST3 beta-galactoside alpha-2,3-sialyltransferase 5)
- TPM1 (tropomyosin 1)
- SERPINB9 (serpin family B member 9)
- BTBD1 (BTB domain containing 1)
- CRIP1 (cysteine rich protein 1)
- CKB (creatine kinase B)
- NPY1R (neuropeptide Y receptor Y1)
- FXYD2 (FXYD domain containing ion transport regulator 2)
- ARPP19 (cAMP regulated phosphoprotein 19)
- RRP1B (ribosomal RNA processing 1B)
- CBR3 (carbonyl reductase 3)
- RRS1 (regulator of ribosome synthesis 1)
- NACC2 (NACC family member 2)
- TSPAN12 (tetraspanin 12)
- PPBP (pro-platelet basic protein)
- TXNDC9 (thioredoxin domain containing 9)
- UGT2B28 (UDP glucuronosyltransferase family 2 member B28)
- ANXA6 (annexin A6)
- RAB4A (RAB4A, member RAS oncogene family)
- SEPHS1 (selenophosphate synthetase 1)
- MRPL15 (mitochondrial ribosomal protein L15)
- HOXA10 (homeobox A10)
- MB (myoglobin)
- AGR2 (anterior gradient 2, protein disulphide isomerase family member)
- NOP16 (NOP16 nucleolar protein)
- BAMBI (BMP and activin membrane bound inhibitor)
- GDI2 (GDP dissociation inhibitor 2)
- ADO (2-aminoethanethiol dioxygenase)
- ACTN1 (actinin alpha 1)
- ID2 (inhibitor of DNA binding 2)
- TCN1 (transcobalamin 1)
- SPARC (secreted protein acidic and cysteine rich)
- CCL2 (C-C motif chemokine ligand 2)
- PIP4K2B (phosphatidylinositol-5-phosphate 4-kinase type 2 beta)
- HOPX (HOP homeobox)
- CDC123 (cell division cycle 123)
- YTHDF1 (YTH N6-methyladenosine RNA binding protein F1)
- TMX1 (thioredoxin related transmembrane protein 1)
- MARCKS (myristoylated alanine rich protein kinase C substrate)
- FOXA2 (forkhead box A2)
- CDH11 (cadherin 11)
- ELK3 (ETS transcription factor ELK3)
- NRIP1 (nuclear receptor interacting protein 1)
- PIK3R1 (phosphoinositide-3-kinase regulatory subunit 1)
- NFKBIA (NFKB inhibitor alpha)
- SACS (sacsin molecular chaperone)
- KCNMA1 (potassium calcium-activated channel subfamily M alpha 1)
- UMPS (uridine monophosphate synthetase)
- TRIAP1 (TP53 regulated inhibitor of apoptosis 1)
- PWP1 (PWP1 homolog, endonuclein)
- PPIF (peptidylprolyl isomerase F)
- POLG2 (DNA polymerase gamma 2, accessory subunit)
- CEBPD (CCAAT enhancer binding protein delta)
- CCNF (cyclin F)
- NBN (nibrin)
- ENC1 (ectodermal-neural cortex 1)
- RLIG1 (RNA 5'-phosphate and 3'-OH ligase 1)
- NAT1 (N-acetyltransferase 1)
- SLC1A1 (solute carrier family 1 member 1)
- AKR1B10 (aldo-keto reductase family 1 member B10)
- HPGD (15-hydroxyprostaglandin dehydrogenase)
- SLC25A46 (solute carrier family 25 member 46)
- CDH2 (cadherin 2)
- SERPINE2 (serpin family E member 2)
- NLRP2 (NLR family pyrin domain containing 2)
- HSPA14 (heat shock protein family A (Hsp70) member 14)
- CEACAM6 (CEA cell adhesion molecule 6)
- TMEM158 (transmembrane protein 158)
- KRT7 (keratin 7)
- CA12 (carbonic anhydrase 12)
- IL32 (interleukin 32)
- ZBTB18 (zinc finger and BTB domain containing 18)
- LGALS1 (galectin 1)
- CYP3A5 (cytochrome P450 family 3 subfamily A member 5)
- TFF1 (trefoil factor 1)
- ALDH3A1 (aldehyde dehydrogenase 3 family member A1)
- GATM (glycine amidinotransferase)
- SERPINB6 (serpin family B member 6)
- BASP1 (brain abundant membrane attached signal protein 1)
- MAP2K6 (mitogen-activated protein kinase kinase 6)
- GRB14 (growth factor receptor bound protein 14)
- IMP3 (IMP U3 small nucleolar ribonucleoprotein 3)
- JADE2 (jade family PHD finger 2)
